Organism: Homo sapiens
Source: Enrichr library L1000 Kinase and GPCR Perturbations
Set type: genes differentially expressed after knockdown, knockout, mutation or overexpression of the named gene
Resource: https://clue.io/

Up-regulated or higher (300):
DCC, IQSEC1, RNF17, STIMATE, PPBPP2, SLC12A4, PPARA, INPP1, CHST3, POU3F2, ZNF532, DNAJC24, DYRK1A, RALA, ENGASE, GPR6, NF1, IL17A, BSN, TNFSF11, APOE, NIPA2, IGHG1, CACNG4, CEP41,
CSPG5, DIAPH2-AS1, HRH4, ONECUT1, CCDC82, FSTL4, SNX29, FOXP3, TLL2, FAM120C, ABCF2, CSNK1D, TRAPPC3, TPP1, PPIA, TTC22, EXOG, BAIAP2L2, RBPJL, TDRKH, AVPR1A, IFNA10, CYP19A1, CYLC1, CDH8,
KCNA4, HTR5A, ZSCAN32, MPC2, GCNT4, RORB, ARK2N, HTR6, ALK, PLOD3, DNTTIP2, ATP6V1C1, CFAP70, BTN2A3P, BMP1, CABP5, ZNF221, TACR1, LZTS1, CRYGB, RNF121, ACAD10, AGFG2, PIN1P1, GTF2A2,
PSD, LRRC37BP1, CCDC57, GGA3, HCG4B, TUBGCP4, ZNF236, EBNA1BP2, ERN1, HECW1, SLC6A6, MKNK1, IFNA14, NCOR2, FBXW10B, GADD45B, PCBD1, GIPR, VPS26C, HCFC1, GPR50, TRAP1, RAB7A, CD58, TMEM186,
HUS1, COX10, IFNA17, TXNL4B, MTNAP1, ELP1, DVL2, STRN, CTSD, F2RL3, SMIM2, TBX2, NPY6RP, MRM1, CD84, PTPRJ, GJB3, MKLN1, PSPC1, SLC25A4, MKRN3, CC2D1A, DSTYK, MTHFD2, KLHL18,
PTPN21, JADE2, OCM2, OGG1, EZH2, SENP3, CAMK2A, ABHD6, SMG7, MAST2, KIR3DL1, SLC25A30, DLGAP2, SLC2A4, CRHR2, NKX2-5, RBM19, XYLB, MTMR3, VPS53, UMPS, PIAS2, ASIC4, GALK2, SEMA4F,
BYSL, MYC, TADA2A, SLC19A4P, SRF, VN1R1, BUB1, DEPDC5, DEDD, SACM1L, NSD3, LCT, ZNF507, PIGB, CTDNEP1, KSR1, HTR3B, ABCD1, SNPH, NDST1, SP3P, ADGRV1, ATP6V0A1, RAD51D, MCOLN1,
GRIA3, CFAP410, CRH, PPIEL, SLC11A2, BTRC, TRIP11, TRAPPC14, ZIC4, PRUNE1, CADPS, ATXN7L1, SYN3, PHEX, WHRN, CAMSAP1, CPLANE2, IL10, BCO1, MOS, MS4A2, PLEKHA2, DDO, SRCAP, ADCY9,
VPS39, ZNF8, IFNA7, CDK7, DRD1, MKRN2, PTPRS, CANT1, FYN, CTLA4, MYEF2, PAFAH1B3, MNAT1, TSEN2, POLR1F, CCNB1, PDZD7, MAPRE3, CCL1, AKAP5, PLXNB3, POU6F1, MRPS18C, WDCP, SLC6A13,
CSN1S1, CRTC1, SLC9A3, API5, TCF3, ZBTB33, HLCS, SNX13, SMAD4, DNM1, GJA9, SLC30A5, TRIM3, KCNMB2, TNFRSF9, RGR, DLX6, UBE2O, ARSB, DGCR5, ADAM5, BAIAP2, SCAMP1, MAGEB4, EPHA5,
NAT9, GP5, E2F5, RECQL5, OR12D3, ZNF174, TRIM48, RRS1, SP4, DOCK5, FMO6P, DOK3, EXTL3, FBXL18, NRF1, PRDM5, GPR31, LILRA6, DROSHA, FUT9, LINS1, ECD, DAB1, FAT1, ZNF576,
SMURF1, TAS2R14, TMEM50A, KIAA0509, VIPR2, DTNB, GDF11, H4C8, EXOC7, NT5C, MCM3AP, RAD51B, GRIK2, KPNA1, GPR27, ITPK1, NET1, RARB, NOS1, SCARB1, SCAND2P, TRMT44, AAAS, IGH, ELK1

Down-regulated or lower (300):
ABCG5, ACHE, ACTL6B, ACVR1B, ADAM18, ADAM3A, ADAMTS8, ADARB2, ADRA1A, ADRB1, AIRE, AKAP3, AMBN, AMELY, AP1M2, ASAP1-IT1, ATF6, ATP2B3, ATP6V0B, ATRAID, AURKB, BAG3, BRCA2, BRF1, BTG4,
BUD31, C10orf95, C6orf120, CABYR, CACNA1E, CADM3, CAT, CATSPERG, CCDC28B, CCNH, CDC25A, CEP295, CHAT, CHRD, CIRBP, CLMN, CMC4, CNGB1, COX6B1, CPT1A, CPVL, CR1, CRYGA, CSDE1, CYCS,
CYP2C19, CYP3A43, CYP7B1, DDAH1, DDR1-DT, DDX28, DDX4, DECR1, DEFB126, DELE1, DHRS12, DICER1, DIPK2B, DLC1, DMRT1, DNAJC11, DNPEP, DTYMK, DUSP13B, EEF1A1, EEF1AKMT2, EFCAB11, EFCC1, EHHADH, EIF2B5,
EMX1, ENOX1, EPM2A, EPO, ESRRB, ETAA1, ETV3, EVI5, FAM110D, FAM174C, FBXL8, FBXO42, FBXO5, FEV, FGF16, FGF3, FHL5, FLJ13224, FOLH1B, FOXE3, FOXJ2, GAPDH, GFRA3, GLRA2, GNGT1,
GOLGA8G, GOLT1B, GPR32, H2BC11, H6PD, HBS1L, HCRTR1, HJURP, HMGN2, HSPA1L, IARS2, ICA1, ID2B, INKA2, INSL6, INTS3, JAK3, KATNA1, KCNA1, KCNB2, KCNJ13, KCNK13, KDM4D, KIF25, KIF25-AS1,
KLF3-AS1, KRT19P2, KRT32, KRT33A, KRT35, KRT84, KRT8P12, LARP7, LBR, LENEP, LILRA3, LILRA5, LLPH, LOC100130331, LOC100130741, LOC647070, LPAL2, LPGAT1, LRCH1, LY6G6E, LYZL6, MBOAT7, MCCC1, MED13L, METTL5,
MMP27, MRPL52, MSH4, MSI1, MTNR1A, MUC5AC, MYH15, MYLK3, MYNN, N4BP2L1, NBR2, NCR2, NEK1, NENF, NFKB2, NHLH2, NIN, NR2E3, NRAS, NTF3, NUCB2, NUCLEOLIN, NUP54, OPN1SW, OR10J1,
OR1F2P, OR2F1, OR2H1, OR3A1, OR3A2, OR3A3, OVOL2, P2RX3, PAF1, PAIP2B, PARP3, PAX4, PBOV1, PBRM1, PHAF1, PIWIL2, PKMYT1, PKN2, POLR2I, PPCS, PPP1R2, PPP1R2C, PRDM11, PRDM16, PRDM9,
PRM2, PRO2964, PRPS1L1, PRX, PSMB10, PSORS1C1, PZP, RAPGEF2, RBMXL2, REPS1, RER1, RGSL1, ROS1, RPIA, RPL23A, RPL27, RPL3, RPL30, RPL3L, RPL41, RPL7A, RPL9, RPLP0, RPLP1, RPS10,
RPS12, RPS15A, RPS18, RPS23, RPS24, RPS29, RPS3A, RPS4X, RXFP3, SARDH, SCAPER, SCN7A, SDC1, SDHD, SEC24D, SGCG, SLC52A1, SLC6A2, SLC7A4, SMARCAL1, SMCP, SMIM14, SMNDC1, SMPD2, SOX14,
ST20, ST7L, ST8SIA2, STAP2, STK10, SYNGR4, TAF1, TAPT1, TBX1, TDRD1, TEKT2, TLX2, TMA7, TMEM238L, TNFAIP3, TNFSF15, TNNI3K, TNP1, TPT1, TPT1P8, TTC12, TTLL5, TUBA1B, TUBA1C, TUBA8,
TXNRD3, UCP1, UCP3, ULK4, UNC93A, USP22, USP33, WDR62, WNT2B, WNT3, WRAP73, YIPF2, ZC3H7B, ZCWPW1, ZFP30, ZNF136, ZNF385D, ZNF44, ZNF440, ZNF442, ZNF446, ZNF593, ZNF771, ZP2, ZSCAN12

Gene set: CHUK knockdown 96h HT29
